Set: SD-6-035-A7
Species: Homo sapiens
Database: Enrichr library LINCS L1000 Chem Pert Consensus Sigs
Set type: genes differentially expressed after treatment with a drug or compound
Resource: https://maayanlab.cloud/sigcom-lincs/#/Download

Up-regulated or higher (246):
ACP6 ACSL5 ADAMTS1 ADCY1 ADD3 ADH5 AFP AHSG AKR1C3 ALB APOA1 APOA2 APOB APOBEC3G APOD APOH ARHGAP29 ARHGEF3 ASRGL1 ATP10B ATP2B4 ATP6V1D BEX1 BEX3 BEX4
BST2 C1RL C3 CADM1 CARMIL1 CASP2 CBLB CCL20 CCNA1 CD200 CD69 CDH2 CDH6 CEACAM1 CERS6 CFB CFI CHCHD7 CNN3 COCH COLEC12 CP CRABP2 CSRP1 CSRP2
CTNNB1 CTSH CTSV CXADR CYP4B1 DCN DCT DES DGKA DGLUCY DHRS7 DKK3 DLC1 DLK1 DMD DNMT3B DPYSL3 EBP ECM1 EFNB3 EGR3 EHBP1 EIF5A EMX2 ENO2
ESR1 FAM162A FGA FGB FGF9 FGG FILIP1L FKBP1B FLRT3 FMOD FN1 FOLR1 FST FXYD1 GAD1 GAS1 GDF15 GGH GINS1 GJA1 GLDC GNAS GPC3 GPX2 GRB7
GUCY1B1 HEPH HERC6 HEY1 HLTF HPGD IDH1 IFI16 IFI27 IFI44L IFI6 IFIT1 IFITM1 IFITM2 IL13RA2 IL1RAP INPP5F IRF7 ITGA4 ITGA6 ITGAM ITIH2 ITPKB LAGE3 LAMC1
LAPTM4B LEF1 LGALS3BP LGALS9 LGR5 LOX LSP1 LUM LY6E MAF MAGED1 MANSC1 MAP2K6 MATN2 MECOM MEIS1 MEIS2 MGST2 MMP11 MX1 MX2 MXRA5 MXRA7 MYBPC1 MYH10
MYO1B NCALD NCAM1 NDN NME4 NPIPB3 NRCAM NRIP3 NRN1 NSG1 NTS OAS1 OAS2 OAS3 OPHN1 PAM PBX1 PCOLCE PCYOX1L PDGFRA PDLIM2 PDP1 PGF PHACTR1 PLA2G2A
PLCB1 PLCXD1 PLSCR3 PMEL PNMA2 POLE2 PRAME PRIM1 PRKAR2B PRKCQ PRUNE2 PTGIS PTGS2 PTP4A3 PUF60 PXMP4 RAI2 RAMP1 RASA1 RBP1 REEP1 RELN RGS4 RNF167 RPS4Y1
RPS6KA5 RRS1 RSAD2 RTN2 SALL2 SAMD4A SCD5 SCML1 SELENOP SELENOW SEMA3A SEMA3C SERPINA5 SLC25A14 SLC25A46 SLC26A2 SORBS3 SORT1 SOX17 SPARC SPINK2 SPON1 SPRY1 SRPX ST3GAL6
STEAP1 STOM STUB1 SYNJ2BP TBC1D4 TCF4 TCN1 TCTN2 TM4SF1 TMOD1 TMSB15A TNNT1 TPST2 TSPAN8 TUBA1A TWIST1 UGCG WFDC2 ZIC1 ZNF652 ZWINT

Down-regulated or lower (242):
AATF, ABHD4, ACADL, ADIRF, AHSP, AKR7A3, ALDH2, ALDOB, ANAPC2, ANO1, ANPEP, ANXA1, ARCN1, ARHGAP5, ARIH1, ASNS, ASS1, ATP2B1, ATP5MC2, AZU1, BACH1, BET1, BLNK, BMP2, BMP6,
BPGM, BUD31, CA12, CALML5, CAPG, CAPN2, CAPNS1, CBLL1, CBS, CCL18, CCNJ, CD14, CDC20, CDC34, CDK14, CDK2AP2, CDK6, CDKN1A, CDV3, CEBPG, CERS2, CFD, CHAC1, CIZ1, CLDN8,
CLIC3, CLIC4, CLU, COPE, CRISP3, CRK, CTH, CYP1B1, CYP51A1, CYTIP, DAD1, DAP, DAZAP1, DBF4, DDIT3, DDIT4, DDX52, DFFB, DIXDC1, DNAJB9, DSE, DSTN, DUSP5, ECPAS, EDEM1,
EFHD1, EIF2AK3, ELANE, ELF5, ELOVL1, EMP3, EN1, EREG, ERGIC2, F3, FADD, FBXL5, FTH1, GALNT3, GATAD1, GATAD2A, GBA3, GCLC, GHITM, GNB1, GNE, GOLT1B, GPRC5A, GTF2H4, HBD,
HERPUD1, HMGCS1, HMOX1, HOXC10, HSPA13, HSPA5, HSPA6, ID3, IGHMBP2, INSIG1, INTS13, IQCE, ITGB1BP1, JAK1, JMJD6, KCNJ16, KIAA0753, KL, KLF6, KRT7, LAP3, LIN37, LMO4, LPCAT1, LYZ,
MAP2K2, MAP7, MCOLN1, MED17, MS4A3, NAGK, NAMPT, NAP1L2, NBPF10, NINJ1, NOP10, NTRK2, OAZ1, OLIG2, OLR1, PAX5, PCDH9, PCK2, PDE10A, PDE8A, PELI1, PIEZO1, PKP4, POLR2I, PON3,
POSTN, POU2AF1, PPFIA1, PPIB, PRDX1, PRTN3, PSAP, PSAT1, PSMF1, PSPH, PTK6, PWP1, RAB9A, RAD23B, RBM47, RBM48, REEP5, RELB, RGS2, RNF13, RNF19B, RTN4, S100A11, S100A12, S100A7,
S100A8, S100A9, S100P, SAP30, SAV1, SCRG1, SEC24D, SEC61B, SEC62, SEC63, SERINC1, SERPINB5, SERTAD2, SF3B5, SGPP1, SH3GLB1, SHMT2, SKAP2, SLC25A13, SLC27A2, SLC31A2, SLC35D1, SLC35F2, SLC38A1, SLC39A6,
SLC39A8, SLC3A2, SLC7A11, SLC7A5, SMAD7, SMCHD1, SMPDL3A, SNAP23, SNCAIP, SQLE, SRGN, SRP72, SS18, STEAP3, STK39, SUPV3L1, SUZ12, TBCB, TBL1X, TGFA, TGIF1, TMEM176B, TMEM267, TNFRSF17, TPD52L1,
TPH1, TPTE, TRAF4, TVP23B, TXN, TYROBP, UAP1, UBB, UFM1, VEGFA, VPS28, WASHC4, WTAP, XPOT, YBX3, YIPF3, ZNF146
